# POLB

Organism: Homo sapiens
Source: Enrichr library LINCS L1000 CRISPR KO Consensus Sigs
Set type: genes differentially expressed after knockdown, knockout, mutation or overexpression of the named gene
Resource: https://maayanlab.cloud/sigcom-lincs/#/Download

Up-regulated or higher (246):
PTPRN2 CHN1 CFH HACD3 MERTK HOXB2 TSPAN12 LGMN CHL1 IL7 FCGRT CRIP2 TNNT1 DHRS9 SORBS3 RHOC KLK8 MECOM ARL5A ARPC5 MT1H ARPP19 RAB13 SUV39H1 MCTP1
CYP1B1 SELENOW AIF1 CP RBM47 IRAK3 MUC16 IDE MT1G PDGFRA RNF138 CTBP2 SFN SLC30A1 ANO3 TXN ECT2 PEX2 HOXB6 SGMS1 FCGR2C CRYZ MSLN NDP HMGCR
VSIG4 ENC1 RAD51AP1 PYROXD1 HTATIP2 RAMP1 IL33 KCTD12 KLK7 TMEM176A ASCL1 DUT IDH2 EFHC2 GMFB RAB25 MT3 DPYD FAR2 TFPI FLG CA2 POLE2 RAD54B BARD1
HSPA14 DSG1 SMYD2 CASP8 IL17RB FADS2 SMAD1 AHNAK2 TIMM9 KLK10 EREG RPS4Y1 MAFB FOLR2 SP3 HP GPM6B PRR7 KRT2 CDCA4 HNMT ME2 CLDN10 GRAMD1C MCUB
SCAND1 FADS1 CDC42EP4 KRT1 TSPAN7 PRRX1 HOPX TRAF3IP2 FEZ1 S100A9 SLC26A2 SCP2 ELK3 ZFP36L2 WFDC2 CEP55 DSC1 ANPEP KIF14 RNASE1 ARID1A MOXD1 MAD2L1 SCGB2A1 GATA2
ANAPC15 TSPAN8 SNTB1 KRT6A PTPRZ1 NCK1 TARP SMPDL3A CSTA CYP2J2 ARG1 COMMD8 RECQL AHR NKG7 PID1 TCTA MT1F CPM ADAMDEC1 LST1 AQP4 ADAM28 CPVL GLB1L2
SLURP1 RAB11A RPL39L SELENOP NBEAL2 GSTA4 C4BPA PSRC1 MCM6 TUBA4A ANOS1 MT1M TMEM14A CXCL12 GZMA CLEC3B DLGAP5 TMEM176B HLA-DQB1 NPM3 TYRP1 ADCY7 CD52 VRK1 LMO2
GCA P2RY14 CALML4 SPINK5 PLTP PLCB1 SPC25 TXNDC9 PYCARD TSPYL5 F13A1 ANKRD49 SERPING1 ANXA4 CAPN1 MS4A6A ADGRL2 GTPBP8 RGL1 CLEC11A HAL LCE2B MS4A4A RBM3 CDK1
LY6D NDUFA3 DPYSL2 GSTP1 LTF LPAR1 EIF1AY F12 CD320 B3GNT2 NCAPD3 DCK FERMT1 PRKCB TPBG CCL21 BAALC CHST15 SLC2A5 LMO4 CD300A TLR4 BPIFA1 FBXO5 NDRG2
F2RL1 SERPINB3 ITGB3BP FKBP1B CLEC7A PON2 EMP3 ENPP2 AMD1 SEPHS1 BEX1 GRIA2 GOLM1 MT1E AKR1C3 CANX SUB1 DCLK1 IFT25 FAM3C CMTM6

Down-regulated or lower (245):
COBLL1, AQP3, SLCO3A1, PRPF8, SPINT2, SLC16A6, PLIN1, PXDC1, ESYT1, G0S2, IL11, MCAM, ATF4, KLHL21, A2M, TBX3, ITGA6, CXCL2, KRT18, DHRS2, PIP, GABRE, MICAL2, SELE, FN1,
MGP, CSAD, FBP1, IL1RN, HSPH1, SNRPD3, CTSZ, SOX9, GALNT7, TLK2, CCNI, IFRD1, SV2B, NR4A2, CDKN1C, FOXF1, JCHAIN, GAPDH, MAP7, LAMB1, CTSA, TTC3, SLC12A2, SIK1, ASPH,
NEDD9, COL4A6, ITPKB, ANKRD11, DDX17, IGHMBP2, CCNL1, SFRP1, TNFRSF21, SOD2, ABHD4, UBE2I, HIRA, SLC6A8, SLC2A10, CTSK, ZW10, GOLGA8A, CCDC86, MAGEA6, NR4A1, TTC39A, CERK, PEG10, AREG,
CHAC1, CCN2, PLCB4, RGCC, IL6, KRT20, CASD1, RAB21, NID2, COL4A5, CASP9, ENPP1, ZNF318, CUX1, CKAP4, CLCN4, SIRT3, HMG20B, MIA, IFI6, OSBPL10, SFRP4, ADM, SCUBE2, DNAJC12,
SGCE, POLG2, COMP, MAGEA3, COL4A2, BAMBI, PFDN2, NPIPA1, TIMM22, IGSF3, WDR26, TESK1, RBP4, MX1, SOBP, MMP3, PMP22, HK2, DDX27, TM4SF1, PPARG, SSX1, MAF, P4HA2, FOSB,
ARMCX6, GBP2, PTPRD, GOLGB1, TPP1, CREG1, HNRNPH3, CXCL8, TRPA1, PLAAT3, CSNK2A1, RSAD2, C3, BHLHE41, KDM5B, DCSTAMP, CD55, PDE3B, OAS1, KRT19, BACH2, GPC3, PABPC4, CEMIP2, KANK1,
SVIL, AKR1B10, MTUS1, PPFIA1, USP18, ADIPOQ, HSPA1A, WIPI1, MFSD12, EFHD1, USP47, AEBP1, CRISP3, ANKRD17, SCGB2A2, NXN, VTCN1, DNAJA1, ARHGEF2, GPX4, IGF2R, CDIPT, AOC3, FLII, DIP2C,
RNF128, DOCK9, MYH10, CEACAM1, NUDT9, RRBP1, DSP, UBAP2, DVL3, AVPI1, LYZ, FABP4, ABCF1, CAP2, ASS1, EIF4A2, IL24, SPINK4, NVL, MYOF, ST6GALNAC2, ATP5F1E, FILIP1L, SEMA3B, COL2A1,
SEMA3C, SPOCK1, COL16A1, ESF1, TFF1, ATF3, PSMF1, MKNK2, EIF2S3, ARL6IP1, AP3D1, LGALS3BP, COPG1, RFNG, GDF15, GABARAPL1, APOD, NRIP1, COQ8A, IGLL1, MMP13, KRT81, EIF5B, RGS1, ODC1,
CTSB, CEBPA, SLC7A5, GNAS, MID1, LONP1, MTCL1, LAP3, AZGP1, ATP9A, LEF1, CDV3, TOB1, GTF2H3, CRYAB, CEP63, DKK1, BAG1, ADGRG6, MAN2A1
